SNAPC3
Homo sapiens, Harmonizome dataset CM4AI KOLF21J CRISPRi Gene Perturbation Atlas

small nuclear RNA activating complex, polypeptide 3, 50kDa.  (NCBI Entrez Gene Database, 6619)

Set type: gene perturbation
Association: gene-gene perturbation associations by differential expression of gene A following perturbation of gene B
Measurement: gene expression by RNA-seq

Increased expression (337):
PCDHGA1, HCST, UPK3B, IL4I1, CD300LF, SDR16C5, AQP9, CARD6, LEF1, ABCA12, ZNF829, CFAP45, SEMA3G, PCDH19, FGF16, RASGRP3, CLDN23, PLIN4, AXDND1, CFAP126, ALOX12B, IQCN, DNAH10, CCDC196, C17orf114,
LTC4S, STAR, SDR42E1, UPK1B, FAM43A, MINAR2, MYADML2, CTRC, FPR3, ZNF597, DNAI2, DDX47, SLC22A10, SCG2, FAM187B, FAM167B, LY86, INHBE, RASL10A, CARD14, COLEC10, SLCO1B3, ACR, PPP3R2, SPAM1,
CELF6, LCN10, CPB2, KIF2B, DLL4, SHD, TMEM121, MUC22, CLCF1, CLCN1, ETV7, AIPL1, SPACA7, MYL5, C1orf146, HAS1, SERF1B, PRICKLE4, DEGS2, LILRB3, PTAFR, NME5, LMO1, TKTL1, UCP1,
PAX5, SLC15A5, RPLP2, CIITA, MFAP4, TNFSF4, CIMIP2C, RIPOR1, BTBD6, FAM13C, USP6, MYH3, TCERG1L, RD3, LOC124903317, TMEM190, HSPA6, IMPG2, SMTNL1, H2BC1, H1-6, TMEM275, KIF1C-AS1, LIPT2-AS1, C20orf204,
SERTM2, CFAP73, GSG1L2, CHCT1, ITPRID1, ALKAL1, ACOD1, H2AC6, LOC122539214, REP15, GATA6, TMEM235, MEOX2, FCGR2A, GOLGA6L4, IL31RA, AKR1D1, TUBA3D, PCDHB12, PCDHB14, CCIN, CAPN14, EFHB, TMEM236, SUMO4,
CXCL11, MROH5, CNTN3, CFAP52, GDF9, OOSP1, VCX3A, PLB1, MYOT, MIA, BMI1, RSPH14, IL5, OR2A1, NLRC3, DRD5, TMEM45B, C22orf42, PIK3R6, POTEF, SNX31, GABRR2, FADS6, FOXO6, VWA3B,
SULT1E1, MXRA5, BPIFC, CHIT1, CYP3A43, LRRC19, SVOP, KLK4, FAM25A, ANKRD33, KRT14, S100Z, CRYBB2, FOXP2, FNDC1, CYP2C18, RNF112, TTLL10, OR3A1, RORC, KDM4D, PIK3IP1, SHOX, NTSR2, CYP2A6,
NOX1, SCGB1A1, MAGEB17, CYP3A5, SMIM17, CDH26, PPP1R27, MEPE, KCNA1, HIGD1B, HIGD1C, CFP, CLEC1A, RBP5, CCDC78, TMEM255A, NPY, OR52N2, CNTN2, PCDHGA11, HRC, GOLGA8H, SLC36A2, EVI2A, MAFA,
NT5C1B, BANF2, PITX2, HTR1B, SDS, MSANTD1, PITX3, CTSF, CD34, INCA1, MMP19, NFYB, EIF5AL1, CSRP1, ISG20, H1-2, ARHGEF25, VSTM2B, SLCO4C1, SLC6A11, SATL1, CYBC1, PARS2, RAB5B, MT1X,
NOP10, MIPEP, AMOTL2, PLCB4, PHF6, TRAF2, CDK9, MED24, PCDH11X, ZNF672, BLOC1S3, APOC1, TAF1B, MARCHF5, TNRC6C, ESRRB, TMEM126A, RPS19, CALML4, TMEM31, SLC16A3, DPP3, CCDC60, A1CF, CPA6,
DNAH3, LRRC8C-DT, SLFNL1, PLPP1, NDUFB5, AURKB, FER, RPS20, SOCS2, SLC35D4, ILK, MANBAL, MPHOSPH9, SF3A3, PRDX5, CP, DUS4L, RDH14, UBE2E2, RHOD, LSM3, ATF6B, GTPBP1, BCL9L, NAXE,
POLR2F, INTS15, CPT1C, LEPR, H2BC11, TOMM6, MANF, ATP2C1, ABCF3, BMPR2, HMGCL, RNF212, MOCS2, LEPROT, SPINT2, RNF139, TPRG1L, LMBR1L, H4C8, PPP2R2B, ELL2, TACR3, HNRNPD, TMA16, ANGEL1,
MGME1, RBM4, RPL18A, BMP6, PLAC8L1, CALCR, CDH6, HCK, HMX2, HARBI1, TARS2, SPESP1, SLC45A3, PPP1R3D, WDR24, SNAI1, LPAR6, ALG9, PRKD3, GTF2H1, CCDC88A, RPL23, TMBIM1, DPP10, SCD,
CAP2, PPIB, ORC4, SNRPF, UTRN, MXI1, ZNF189, SERF2, DCAF13, ENTPD7, MBNL1, DIDO1

Decreased expression (124):
SLC10A3 ZC3H7B TTN EHBP1L1 PTBP2 GPR108 ZNF154 OTOG PARP9 GOLPH3L ABHD6 SLC23A2 F3 C3orf70 SP8 PRAM1 TDRD7 PIK3C2G ZFP3 TBC1D9 NOS3 CAPN11 AKAP14 GPAT3 STAC2
SGCG RP1L1 OPLAH ALDH1A2 PRDM16 MAPK8IP2 PLCXD1 PRSS51 SSC5D KCTD21 TIGD3 C6orf58 HPSE HSD17B13 KLB ABCC6 FIBCD1 KRTAP5-11 ACOX2 LCAT PKLR SCARF1 S1PR5 SLC67A1 SPATA21
TCL1A GGA3 EXOSC9 PEX5 KIF3B ZNF341 SMOX PRKG2 LRRN3 ELF3 ZNF66 VWA5A SIAH1 ZNF717 HIVEP1 SEC24C NXN ZBTB4 GLYR1 MBOAT2 CD24 STARD8 TTC23L RNASEH1 PPP1R13L
PIEZO1 ABCB4 NPR2 SLC30A5 DEF6 OVOL2 ARFGEF2 PABPC1 ZNF765 ZFYVE9 CCNB1 HAP1 SEMA4G IBTK CEP85 CNOT11 BFAR PHYHIP B3GALNT1 DCAF17 LOC102723564 PCMTD2 FAM3B H2AC7 WARS2
NBEA TAF7 ATP13A1 BRCA2 CHMP4A NEU3 GORAB CNN1 PERP SPATA13 KHSRP GPC5 CDKL5 TM7SF2 ST3GAL2 ZBTB43 PRKAA1 ZNF600 FAM222B MRFAP1L1 CTNNBL1 TRDMT1 SEPTIN2 TRMT1
